BA-55-OU30_0.01uM
Homo sapiens, Harmonizome dataset NIBR DRUG-seq U2OS MoA Box Gene Expression Profiles

Dose=0.01uM, 6-[(1E,3E,5E,7E)-8-[(2R,3S,4S,5S)-3,4-Dihydroxy-2,4,5-trimethyloxolan-2-yl]-7-methylocta-1,3,5,7-tetraenyl]-4-methoxy-5-methylpyran-2-one, Inhibitor of mitochondrial ATPase targeting ATP5F1B (Novartis, 12303281)

Link: https://pubchem.ncbi.nlm.nih.gov/compound/12303281
Set type: drug perturbation
Association: gene-drug perturbation associations by differential expression of gene following drug perturbation
Measurement: gene expression by RNA-seq

Increased expression (2):
TMEM258, UXT
